NRAS DEPLETION - siRNA siMut10 human GSE12445 sample 1023
Homo sapiens, Enrichr library Gene Perturbations from GEO

Study: GSE12445
Set type: genes differentially expressed after knockdown, knockout, mutation or overexpression of the named gene
Resource: http://www.ncbi.nlm.nih.gov/geo/

Up-regulated or higher (278):
ADD3, ADIPOR2, AKAP12, ALDH9A1, ANXA4, ANXA5, AP1S2, ARHGEF3, ARID5B, ARL2, ARL6IP5, ARL8B, ARMCX1, ASAH1, ATP2A2, ATP5F1C, ATP5F1E, ATP5PD, ATP6V1E1, ATP6V1F, ATP6V1G1, AVPI1, B2M, BAG6, BCHE,
BDH2, BEX3, BNIP3L, BTN3A2, CAPN3, CAPNS1, CAT, CCN3, CCNG1, CCNI, CD74, CD9, CD99, CDKN1B, CELF2, CERT1, CHMP2A, CITED1, CLTA, CLTC, CNP, COA3, COL1A2, COX6C, COX7A2,
COX7B, COX7C, COX8A, CPNE3, CSTB, CTSA, CUEDC2, CUTA, DAZAP2, DDOST, DENND10, DHRS3, DYNC1I2, DYNLRB1, EDNRB, EEF1A1, EEF1A1P9, EIF3H, EIF4A2, ELOB, ENPP2, EPS8, ERH, FAM21D, FAM8A1,
FBXO7, FDFT1, FTH1, FTH1P5, FTL, FXR1, GABARAP, GABARAPL2, GET3, GLB1, GLUL, GNAS, GPM6B, GPNMB, GPX4, GRN, GSN, GSTK1, GSTM3, GSTO1, GYG1, H2BC12, H3P6, HADHB, HEXB,
HIGD2A, HLA-A, HLA-B, HLA-C, HLA-DMA, HLA-DPA1, HLA-DRA, HLA-DRB1, HLA-DRB5, HMGN3, HSD17B12, HSPA1A, HSPA2, HUWE1, IFI16, IFITM3, IL24, INPP5F, IRS2, ITFG1, ITM2B, KLF9, LAMP1, LAMP2, LAMTOR5,
LAPTM4A, LAPTM4B, LDHB, LGALS3, LGALS3BP, LIPA, LMBRD1, LOC100505584, LOC100507328, MAGED1, MAP1LC3B, MARCKS, MATR3, MDH1, MEF2C, MFSD12, MITF, MLPH, MORF4L2, MT1E, MT1F, MTCH1, MXI1, MYH10, NACA,
NARS1, NCOA4, NDUFA3, NDUFB1, NDUFB11, NDUFB5, NEU1, NONO, NOP53, NPC2, NQO1, OAT, OSBPL9, OSTM1, PABPC1, PCDHGA9, PEBP1, PFN2, PIR, PLP1, PLS3, PPIB, PPP1R3C, PRKAR1A, PRKCD,
PSAP, PSMB4, PTENP1, PTPRO, PTPRZ1, PTTG1, QARS, QDPR, QPCT, QPRT, RBMS1, RGS2, RHOQ, RPL11, RPL13A, RPL19, RPL22, RPL27A, RPL3, RPL30, RPL31, RPL32, RPL34, RPL36A, RPL37,
RPL37A, RPL39, RPL41, RPL7A, RPLP0P6, RPS11, RPS13, RPS15A, RPS16, RPS18, RPS2, RPS23, RPS24, RPS27, RPS27L, RPS3A, RPS4X, RPSA, RRAGD, RTL8C, RXRG, S100B, SASH1, SAT1, SCAND1,
SCP2, SDCBP, SERF2, SERINC3, SERINC5, SERPINH1, SH3BGRL, SLC1A4, SLC25A6, SLC35E2B, SNRPD2, SOD1, SOX10, SOX4, SPTBN1, SRP14, ST6GALNAC2, STARD13, STXBP1, SVIL, TCEAL9, TENT5A, TGFBR2, TIMP2, TKT,
TM9SF2, TMBIM6, TMEM14A, TMEM258, TMEM59, TMSB10, TNS3, TOMM6, TOMM7, TPT1, TRIP12, TRMT112, TSPYL5, TUBA1A, TXNIP, UBA1, UBB, UBC, UBE2E1, UBE2V1, UBL3, VAT1, VGLL4, WASHC2C, YWHAZ,
ZFAND5, ZNF106, ZNF706

Down-regulated or lower (322):
FOSL1, UAP1, PPP1CA, TUBA1B, SLC38A2, PSME3, RAB5IF, GLRX2, CYCS, SMC4, MGLL, MSN, NGFR, CTPS1, DKC1, CCNB1, BUB3, BZW1, CKS2, TM4SF1, EEF1G, TALDO1, SMTN, LIMS1, TYMS,
CYB5R3, HNRNPM, DDX21, PTTG1IP, KLF10, RPL21, PSMD14, ATF4, MXRA7, PHB2, CAPN2, AXL, RPF1, SH3BGRL3, CAV1, HSPE1, FN1, RPN2, ACTN4, RPS8, ECI2, GARS1, ILF2, SGK1, BLOC1S5,
CCT2, RIC8A, C1QBP, CAP1, FXYD5, ARPC2, KRT18, PXDN, ALDH1A3, HMGA1, PSMD2, PBK, ACTR3, SNRPG, HSP90AB1, MCM3, HNRNPAB, MAPRE1, IER2, EBNA1BP2, LIF, STARD7, TUBB4B, RAP1B, TPM1,
NDUFAB1, DYNLL1, SRM, HJURP, NET1, PSMA6, SH3BP4, H4C3, H3-3B, TPM4, LDHA, FLNA, GNG12, EIF3D, CCT3, HMGB1, EIF3B, CCND1, LGALS1, CCN1, SPOCK1, MYBL1, TRIP13, RPL14, HNRNPA1P10,
CENPU, PFN1, PRDX4, MYL12B, ADRM1, SRSF2, VDAC2, TUBA1C, SET, CCDC86, CCT6A, IRAK1, RUVBL2, TNFRSF12A, CCT5, MTHFD2, TUBB3, ANXA1, TRMT5, RHOC, PYGB, DAG1, SELENOT, FBL, MCM7,
HSPA5, S100A11, UTP6, ARPC5L, ANXA2, GMPS, S100A4, SLC25A3, UBE2M, CORO1C, REXO2, EIF1, GIPC1, PPIA, ALDOA, HNRNPA1, GAPDH, U2AF1, PRNP, HPRT1, SPRY2, CDK2AP1, YBX1, SCHIP1, DLD,
FNDC3B, TUBB, CDC20, FLNB, LSM7, SNHG32, CSNK2B, HMGN1, IGFBP3, THBS1, FST, IMPDH2, TRA2B, ACTB, PSMA1, DDAH1, CHCHD2, MT2A, SNRPB2, POLR3K, RPS4Y1, SFRP1, ZYX, HMGN2, SPATS2L,
BOLA2B, RAC1, FABP5, ATIC, TIMP3, RND3, GMNN, TUBG1, CEMIP, EPHA2, PTGES3, FAT1, DRAP1, MRTO4, CKS1B, DNAJC9, HAT1, COTL1, MELK, NT5E, CSE1L, TM9SF3, DDX39A, BCAP31, HNRNPA2B1,
PRMT1, MT1H, BIRC2, PLK1, PA2G4, MAFF, VIM, HDAC2, EIF4A3, TMSB4X, PRPF8, TUBB6, CCN2, HDAC1, MRPL15, NFKBIA, TIMP1, TPM2, RPL36, CXCL8, SLC20A1, EEF1B2, PRC1, MOK, SRSF3,
CCT4, BAMBI, SMURF2, GNB1, ATP5PF, CANX, IFRD2, CDK1, RPL18AP3, PTBP1, CALM2, CARHSP1, HNRNPR, RPS26, SNRPB, EZR, PTMA, SLC25A5, NME1, CERS2, HHEX, RPS3, MT1HL1, PEA15, EIF4A1,
SLC39A6, EIF6, GGCT, IER3, CNN3, UBE2S, ACTG1, CLIC1, HSPD1, STRAP, FHL2, EIF3G, CIAO2B, EIF5, PRDX1, DNMT1, MYH9, RPS17, ODC1, S100A6, S100A10, NOP56, ACTN1, CFAP20, ITGAE,
RCAN1, IFNGR2, PCNA, VBP1, PPA1, TPX2, RRM2, RAN, UBE2C, SDC4, PTS, HPCAL1, RPL8, MMADHC, PPP1CC, ENO1, ITGB1, NSA2, TFRC, NME1-NME2, SPAG5, PLP2, RFC4, LRRC59, SNRNP25,
H2AZ1, MT1X, FEZ2, GLO1, PHLDA2, CCT7, PSMC1, RPS15, PPP1R14B, TAGLN2, TCEA1, PLAUR, ZWINT, HSPA8, PPIF, CMC2, KPNB1, TBC1D4, ATP1B3, WDR1, SERPINE2, ADGRG1
